Organism: Homo sapiens
Source: Enrichr library LINCS L1000 Ligand Perturbations
Set type: genes differentially expressed after treatment with a ligand
Resource: https://clue.io/

Up-regulated or higher (157):
ACTG2, ADAM9, ADIRF, ADORA2B, AKAP12, ALDH1A3, AMIGO2, ANXA1, AREG, ASPH, ATF3, ATG3, BCL2A1, BHLHE40, BMAL2, BTG3, CA2, CAB39, CALB1, CARD10, CAV1, CAV2, CCND1, CCNL1, CCT2,
CD200, CD24, CD44, CD52, CD55, CD69, CD9, CDCP1, CDH1, CDKN1A, CDV3, CRELD2, CTNNAL1, CXCL8, DKK3, DLD, DNAJB1, DUSP2, DUSP4, DUSP5, DUSP6, E2F2, EGR1, EGR2, EGR3,
EIF4A1, EMP1, ENC1, EPCAM, EPHA2, EREG, EZR, F2RL1, F3, FBN2, FGFBP1, FGFR3, FHL2, FOS, FOSB, FOSL1, FOXF1, G0S2, GDF15, GPRC5A, GRPEL1, GSAP, HBEGF, HIGD1A, ICAM1,
ID1, IER2, IER3, INHBA, ISG20, ITGA6, JUN, JUNB, KLF6, LDHB, LGALS3, LIF, LPAR1, LPL, LRRC17, MAFF, MAP7, MAPKAPK3, MCL1, MELK, MET, MFSD12, MGLL, MICAL2, MIR22HG,
MMD, MUC5B, MYC, MYO5C, NAMPT, NCK1, NMD3, NPTX1, NPTX2, NR4A1, NR4A2, NR4A3, NT5E, PFKFB3, PGK1, PHLDA1, PHLDA2, PLAT, PLAU, PLAUR, PLK3, PLN, PTP4A1, RAB11FIP1, RGCC,
RGS2, RGS20, RRM2, S100P, SDC4, SEMA3A, SIK1, SLC20A1, SLC2A3, SLC4A7, SLCO4A1, SMAD3, SMURF2, SOCS2, SPINK1, SPON1, SPRY2, SPRY4, STK17A, STX1A, SULF1, TES, TFPI2, TGFBR2, THBS1,
TIMP3, TNFAIP3, TNFRSF10B, TRIB1, UGCG, UPP1, ZNF586

Down-regulated or lower (164):
IFI27, H2BC5, HOXA5, IFI44, SERPINA3, AKR1C1, DBI, PIK3R1, SLC5A6, TYMP, UCP2, HLA-DQA1, CLU, UBQLN2, KDM5D, RXRA, PDGFRA, BTN3A2, PEBP1, MCUR1, LOC220594, NEFL, COL3A1, TSPYL4, MX2,
BCL6, TBX3, SLC38A10, PROM1, STUB1, CCNG2, SULT1A1, DCUN1D4, CST3, FGG, INPP5A, RTN3, ALDH2, DDX60, NUCKS1, SCAF11, ENAH, TSC22D3, TNS1, CHIC2, CD99, TRAK2, APLP2, TTC39A, DVL3,
FOXN3, PGAM1, KAZN, CYP1B1, HOXC6, ALDH9A1, H2AC6, PDZRN3, HAT1, SIRT3, MLEC, MAOA, VTCN1, NFKBIB, GLG1, KYNU, NAAA, AMACR, TNFSF10, IQGAP2, CP, SELL, DIPK1A, RNF144A, NR2F2,
CLTB, CYP4B1, SERPING1, EXOC1, SIDT2, HIBCH, RHOBTB3, EIF1AY, C1orf115, PTGDS, AKR1C3, HLA-DQB1, AQP3, SH3BGRL, NUPR1, CYP26B1, CXCL12, HSPA1A, PRKCD, STAT1, SULT1A2, NFIB, TBC1D9B, HMGN3, FMO2,
COL4A5, MAFB, IGFBP5, SLC24A3, MSRB2, ANOS1, IFI44L, HERC5, PSRC1, ITM2A, GPX3, ZIC1, GATA2, ZMYND11, SCGB2A2, ALOX5, OBSL1, GAS1, CXCL10, SELENBP1, SCPEP1, MGP, TMT1A, ATP2B4, SETBP1,
TNFSF13, TYROBP, CFB, DACH1, LSM5, ABAT, SESN1, STK26, IFI30, BST2, PURA, TARP, STK38, EPHX1, MATN2, PLAC8, GSTA4, DHRS1, AKR1B10, IGHM, GLUL, VCAN, PTN, IL32, SALL2,
RIPOR2, NEFH, TGFBR3, CRABP1, RASL11B, RTN2, EHMT2, PBX1, NEFM, AIF1, YWHAB, MFAP2, WBP1L, CIDEB

Gene list: EGF-BT20
